Organism: Homo sapiens
Source: Enrichr library LINCS L1000 Chem Pert
Set type: genes differentially expressed after treatment with a drug or compound
Resource: https://clue.io/

Up-regulated or higher (63):
ABCG1 ALDH18A1 ANK2 APOD AQP1 AREG CCL5 CDH1 CEACAM6 CGA CHGB CLNS1A COL3A1 COL5A2 CRYAB CXCR4 DCN DDIT4 DEFB1 DEPP1 DPT EED FBLN1 FXYD3 GABARAPL1
GLUL GSTM3 GZMK H2AC6 H2BC4 HEY1 HTATIP2 IER3 IFI6 IFIT1 IGKC IRS2 ISG15 ITGB5 KRT18 LPL MTCL1 NDRG1 NFATC3 PLCB4 PLEKHB1 PODXL PRAME S100P SERPINI1
SGK1 SH3BP5 SLC2A3 SORBS1 SQSTM1 STC1 TENT5A TFF3 TRAC VGLL4 VLDLR XIST ZMYM2

Down-regulated or lower (23):
CREB1 FN1 AGT DDX3Y ASRGL1 NUDT11 PLAC8 PDLIM4 EMX2 TOMM34 SHB CRYBG1 CNN3 MET ALDH3A2 PLCB1 ACP3 GLIPR1 NDN CCDC86 MINDY1 NPY UGCG

Gene set: LJP008 MCF7 24H-dasatinib-0.37
